Organism: Homo sapiens
Source: Enrichr library LINCS L1000 Chem Pert
Set type: genes differentially expressed after treatment with a drug or compound
Resource: https://clue.io/

Up-regulated or higher (86):
- ALDH9A1 (aldehyde dehydrogenase 9 family member A1)
- ALDOA (aldolase, fructose-bisphosphate A)
- ANKRA2 (ankyrin repeat family A member 2)
- ANKRD36BP2 (ankyrin repeat domain 36B pseudogene 2)
- ANXA11 (annexin A11)
- APOE (apolipoprotein E)
- APOOL (apolipoprotein O like)
- AQP1 (aquaporin 1 (Colton blood group))
- ARG2 (arginase 2)
- ARHGAP12 (Rho GTPase activating protein 12)
- ARID1A (AT-rich interaction domain 1A)
- ARID3B (AT-rich interaction domain 3B)
- ARID5B (AT-rich interaction domain 5B)
- ARL4A (ARF like GTPase 4A)
- ARSD (arylsulfatase D)
- ART1 (ADP-ribosyltransferase 1)
- ASAP3 (ArfGAP with SH3 domain, ankyrin repeat and PH domain 3)
- ASGR1 (asialoglycoprotein receptor 1)
- ASPA (aspartoacylase)
- ATG10 (autophagy related 10)
- ATP9B (ATPase phospholipid transporting 9B)
- ATRN (attractin)
- BNC2 (basonuclin zinc finger protein 2)
- C11orf71 (chromosome 11 open reading frame 71)
- CASP1 (caspase 1)
- CCDC177 (coiled-coil domain containing 177)
- CCDC91 (coiled-coil domain containing 91)
- CCND3 (cyclin D3)
- CD3E (CD3 epsilon subunit of T-cell receptor complex)
- CD6 (CD6 molecule)
- CDC45 (cell division cycle 45)
- CLEC1B (C-type lectin domain family 1 member B)
- CNOT3 (CCR4-NOT transcription complex subunit 3)
- COIL (coilin)
- DCAF7 (DDB1 and CUL4 associated factor 7)
- DCTD (dCMP deaminase)
- DDB2 (damage specific DNA binding protein 2)
- DDIT4 (DNA damage inducible transcript 4)
- DENND5B (DENN domain containing 5B)
- DERA (deoxyribose-phosphate aldolase)
- DGCR6L (DiGeorge syndrome critical region gene 6 like)
- DHRS7 (dehydrogenase/reductase 7)
- DPT (dermatopontin)
- DRD1 (dopamine receptor D1)
- DTNA (dystrobrevin alpha)
- ELAVL2 (ELAV like RNA binding protein 2)
- ENC1 (ectodermal-neural cortex 1)
- ERG28 (ergosterol biosynthesis 28 homolog)
- FAM163A (family with sequence similarity 163 member A)
- FBXO24 (F-box protein 24)
- FFAR2 (free fatty acid receptor 2)
- FGFR2 (fibroblast growth factor receptor 2)
- FN1 (fibronectin 1)
- FOXC2 (forkhead box C2)
- GULP1 (GULP PTB domain containing engulfment adaptor 1)
- HADHA (hydroxyacyl-CoA dehydrogenase trifunctional multienzyme complex subunit alpha)
- HAVCR1 (hepatitis A virus cellular receptor 1)
- HCK (HCK proto-oncogene, Src family tyrosine kinase)
- HIVEP2 (HIVEP zinc finger 2)
- ICAM1 (intercellular adhesion molecule 1)
- IFI44L (interferon induced protein 44 like)
- ITGB5 (integrin subunit beta 5)
- ITPK1 (inositol-tetrakisphosphate 1-kinase)
- LOC1720
- LOXL1 (lysyl oxidase like 1)
- NPM1 (nucleophosmin 1)
- NR1H2 (nuclear receptor subfamily 1 group H member 2)
- OXA1L (OXA1L mitochondrial inner membrane insertase)
- PHKB (phosphorylase kinase regulatory subunit beta)
- PMM2 (phosphomannomutase 2)
- PRCP (prolylcarboxypeptidase)
- PTK2B (protein tyrosine kinase 2 beta)
- PWP1 (PWP1 homolog, endonuclein)
- RAB4A (RAB4A, member RAS oncogene family)
- RASGRF1 (Ras protein specific guanine nucleotide releasing factor 1)
- REG1CP (regenerating family member 1 gamma, pseudogene)
- SMC1A (structural maintenance of chromosomes 1A)
- STXBP1 (syntaxin binding protein 1)
- SYK (spleen associated tyrosine kinase)
- TAOK1 (TAO kinase 1)
- TCOF1 (treacle ribosome biogenesis factor 1)
- TP53BP1 (tumor protein p53 binding protein 1)
- TRAPPC3 (trafficking protein particle complex subunit 3)
- TUBB6 (tubulin beta 6 class V)
- UBE2C (ubiquitin conjugating enzyme E2 C)
- UBQLN2 (ubiquilin 2)

Down-regulated or lower (50):
PPP1R15A, CCL5, BMAL1, DPF2, HNRNPL, ZNF586, CDKN2D, FGA, APMAP, PTPN21, CSTF1, AKT1, CIB2, COMT, FRS2, DYNC1LI2, CES2, EIF2B3, VCAN, TNFRSF11B, HLA-DMA, SYNRG, STXBP2, JUN, ACTL8,
LINC01565, PPID, CNOT7, CANX, GYG2, IGF2R, TRAM2, FAM50A, AKAP9, NUDT18, WDR83OS, EIF1AX, COL10A1, CARHSP1, CHMP3, IRF1, ITGA2B, IGFALS, RETREG2, CTNNAL1, APOC4, EHMT1, ZFAND5, PUF60, ALPG

Set: CPC008 A375 6H-ncgc00185094-01-10.0
